Organism: Homo sapiens
Source: Enrichr library LINCS L1000 Chem Pert
Set type: genes differentially expressed after treatment with a drug or compound
Resource: https://clue.io/

Up-regulated or higher (23):
- AKIRIN2-AS1
- AKR1A1 (aldo-keto reductase family 1 member A1)
- ALPG (alkaline phosphatase, germ cell)
- ANK2 (ankyrin 2)
- APOE (apolipoprotein E)
- ARHGAP35 (Rho GTPase activating protein 35)
- ARL2BP (ARF like GTPase 2 binding protein)
- ATAD2 (ATPase family AAA domain containing 2)
- ATP2B1 (ATPase plasma membrane Ca2+ transporting 1)
- CMAS (cytidine monophosphate N-acetylneuraminic acid synthetase)
- DMP1 (dentin matrix acidic phosphoprotein 1)
- IFT122 (intraflagellar transport 122)
- IGFBP1 (insulin like growth factor binding protein 1)
- ITPR1 (inositol 1,4,5-trisphosphate receptor type 1)
- NR3C1 (nuclear receptor subfamily 3 group C member 1)
- NRG1 (neuregulin 1)
- PLEKHH3 (pleckstrin homology, MyTH4 and FERM domain containing H3)
- POLR1HASP (POLR1H antisense, pseudogene)
- PRAMEF11 (PRAME family member 11)
- PYCR3 (pyrroline-5-carboxylate reductase 3)
- RPAIN (RPA interacting protein)
- TAX1BP3 (Tax1 binding protein 3)
- ZNF232 (zinc finger protein 232)

Down-regulated or lower (24):
ALDOB UBE3B EFR3B CENPS ATF1 WASHC3 TNFRSF21 CLDN7 AASS CDK9 BORCS6 C2orf68 ABHD2 AMDHD2 ZWILCH BNC2 CAPRIN2 KANSL1L DLK2 BBLN DSN1 DICER1 KIF18B BRCA1

Gene set: CPC007 PC3 6H-BRD-K23935793-10.0
